Organism: Mus musculus
Source: Enrichr library HDSigDB Mouse 2021
Set type: gene signatures collected for Huntington's disease research
Resource: https://www.hdinhd.org/

Genes (71):
- Abhd5 (abhydrolase domain containing 5)
- Aif1 (allograft inflammatory factor 1)
- Akap7 (A kinase anchor protein 7)
- Ano10 (anoctamin 10)
- Arrdc4 (arrestin domain containing 4)
- B2m (beta-2 microglobulin)
- B9d1 (B9 protein domain 1)
- C1qb (complement component 1, q subcomponent, beta polypeptide)
- C1qc (complement component 1, q subcomponent, C chain)
- Casp1 (caspase 1)
- Ccnd2 (cyclin D2)
- Cd68 (CD68 antigen)
- Clec4d (C-type lectin domain family 4, member d)
- Clptm1 (cleft lip and palate associated transmembrane protein 1)
- Coa5 (cytochrome C oxidase assembly factor 5)
- Cog6 (component of oligomeric golgi complex 6)
- Cryba4 (crystallin, beta A4)
- Ctnnal1 (catenin alpha like 1)
- Cycs (cytochrome c, somatic)
- Dpp8 (dipeptidylpeptidase 8)
- Dpy30 (dpy-30, histone methyltransferase complex regulatory subunit)
- Fam234a (family with sequence similarity 234, member A)
- Fam76a (family with sequence similarity 76, member A)
- Fbxl22 (F-box and leucine-rich repeat protein 22)
- Fxn (frataxin)
- Galnt1 (polypeptide N-acetylgalactosaminyltransferase 1)
- Gchfr (GTP cyclohydrolase I feedback regulator)
- Ghr (growth hormone receptor)
- Grn (granulin)
- Gzmm (granzyme M (lymphocyte met-ase 1))
- Hmox1 (heme oxygenase 1)
- Icam1 (intercellular adhesion molecule 1)
- Ifit3 (interferon-induced protein with tetratricopeptide repeats 3)
- Irf9 (interferon regulatory factor 9)
- Kcne1 (potassium voltage-gated channel, Isk-related subfamily, member 1)
- Kcnip2 (Kv channel-interacting protein 2)
- Kmt5a (lysine methyltransferase 5A)
- Lgals3 (lectin, galactose binding, soluble 3)
- Lgals3bp (lectin, galactoside-binding, soluble, 3 binding protein)
- LTO1 (ABCE maturation factor)
- Mapkapk3 (mitogen-activated protein kinase-activated protein kinase 3)
- Mapre2 (microtubule-associated protein, RP/EB family, member 2)
- Mrps27 (mitochondrial ribosomal protein S27)
- Ms4a7 (membrane-spanning 4-domains, subfamily A, member 7)
- Nacc2 (nucleus accumbens associated 2, BEN and BTB (POZ) domain containing)
- Nme5 (NME/NM23 family member 5)
- Nutf2 (nuclear transport factor 2)
- Pfkl (phosphofructokinase, liver, B-type)
- Pgap2 (post-GPI attachment to proteins 2)
- Pgm5 (phosphoglucomutase 5)
- Polr2j (polymerase (RNA) II (DNA directed) polypeptide J)
- Prkx (protein kinase, X-linked)
- Psma3 (proteasome subunit alpha 3)
- Rab5a (RAB5A, member RAS oncogene family)
- Rhobtb3 (Rho-related BTB domain containing 3)
- Scube2 (signal peptide, CUB domain, EGF-like 2)
- Sidt2 (SID1 transmembrane family, member 2)
- Slc11a1 (solute carrier family 11 (proton-coupled divalent metal ion transporters), member 1)
- Slc40a1 (solute carrier family 40 (iron-regulated transporter), member 1)
- Snx4 (sorting nexin 4)
- Srl (sarcalumenin)
- Stx7 (syntaxin 7)
- Tbc1d10c (TBC1 domain family, member 10c)
- Tef (thyrotroph embryonic factor)
- Timmdc1 (translocase of inner mitochondrial membrane domain containing 1)
- Tyrobp (TYRO protein tyrosine kinase binding protein)
- Ubap2l (ubiquitin-associated protein 2-like)
- Ulk2 (unc-51 like kinase 2)
- Usp18 (ubiquitin specific peptidase 18)
- Usp39 (ubiquitin specific peptidase 39)
- Zmiz2 (zinc finger, MIZ-type containing 2)

Set: Genes Changed In The Heart Of Dox Treated FRDAkd Vs WT Mice At 3 Wk GSE98790
Study: GSE98790
